Organism: Homo sapiens
Source: Enrichr library LINCS L1000 Chem Pert
Set type: genes differentially expressed after treatment with a drug or compound
Resource: https://clue.io/

Up-regulated or higher (82):
- GRIK1 (glutamate ionotropic receptor kainate type subunit 1)
- CCDC144A (coiled-coil domain containing 144A)
- RBCK1 (RANBP2-type and C3HC4-type zinc finger containing 1)
- ABR (ABR activator of RhoGEF and GTPase)
- EPN2 (epsin 2)
- CENPN (centromere protein N)
- MISP (mitotic spindle positioning)
- ADAR (adenosine deaminase RNA specific)
- DNAJB4 (DnaJ heat shock protein family (Hsp40) member B4)
- CA14 (carbonic anhydrase 14)
- CDC20 (cell division cycle 20)
- CCL25 (C-C motif chemokine ligand 25)
- ANK2 (ankyrin 2)
- ID3 (inhibitor of DNA binding 3)
- ENTREP3 (endosomal transmembrane epsin interactor 3)
- LDLRAP1 (low density lipoprotein receptor adaptor protein 1)
- IDS (iduronate 2-sulfatase)
- CDH3 (cadherin 3)
- C5 (complement C5)
- NRG1 (neuregulin 1)
- IL1R2 (interleukin 1 receptor type 2)
- CLCA2 (chloride channel accessory 2)
- ERG (ETS transcription factor ERG)
- ZNF10 (zinc finger protein 10)
- GTPBP8 (GTP binding protein 8)
- CIB2 (calcium and integrin binding family member 2)
- PRKAG2 (protein kinase AMP-activated non-catalytic subunit gamma 2)
- FSD1 (fibronectin type III and SPRY domain containing 1)
- PSMB10 (proteasome 20S subunit beta 10)
- ABCF2 (ATP binding cassette subfamily F member 2)
- XK (X-linked Kx blood group antigen, Kell and VPS13A binding protein)
- ALDH1L1 (aldehyde dehydrogenase 1 family member L1)
- CLIP1 (CAP-Gly domain containing linker protein 1)
- IL20RA (interleukin 20 receptor subunit alpha)
- CLCNKB (chloride voltage-gated channel Kb)
- HSD17B11 (hydroxysteroid 17-beta dehydrogenase 11)
- PYGL (glycogen phosphorylase L)
- AAK1 (AP2 associated kinase 1)
- TRIM13 (tripartite motif containing 13)
- HDC (histidine decarboxylase)
- COPZ2 (coat protein complex I subunit zeta 2)
- GRK6 (G protein-coupled receptor kinase 6)
- CAPRIN1 (cell cycle associated protein 1)
- AKAP13 (A-kinase anchoring protein 13)
- FAM13B (family with sequence similarity 13 member B)
- ITGB4 (integrin subunit beta 4)
- ADH5 (alcohol dehydrogenase 5 (class III), chi polypeptide)
- BRD3OS (BRD3 opposite strand)
- EIF4B (eukaryotic translation initiation factor 4B)
- CREB1 (cAMP responsive element binding protein 1)
- DNTTIP2 (deoxynucleotidyltransferase terminal interacting protein 2)
- BTBD1 (BTB domain containing 1)
- GAPDH (glyceraldehyde-3-phosphate dehydrogenase)
- PTK2B (protein tyrosine kinase 2 beta)
- CACYBP (calcyclin binding protein)
- RINT1 (RAD50 interactor 1)
- HDGFL3 (HDGF like 3)
- ASRGL1 (asparaginase and isoaspartyl peptidase 1)
- BCL10 (BCL10 immune signaling adaptor)
- ABCC6 (ATP binding cassette subfamily C member 6)
- NOTCH1 (notch receptor 1)
- HBB (hemoglobin subunit beta)
- RELB (RELB proto-oncogene, NF-kB subunit)
- NAXD (NAD(P)HX dehydratase)
- HMGA2 (high mobility group AT-hook 2)
- GYS1 (glycogen synthase 1)
- CD68 (CD68 molecule)
- KLHL27 (kelch like family member 27)
- ID4 (inhibitor of DNA binding 4)
- GPRASP3 (G protein-coupled receptor associated sorting protein family member 3)
- PLS1 (plastin 1)
- FUBP1 (far upstream element binding protein 1)
- PRPF4 (pre-mRNA splicing tri-snRNP complex factor PRPF4)
- SLC27A3 (solute carrier family 27 member 3)
- ADCY9 (adenylate cyclase 9)
- TAF7L (TATA-box binding protein associated factor 7 like)
- CARMIL1 (capping protein regulator and myosin 1 linker 1)
- CHAC1 (ChaC glutathione specific gamma-glutamylcyclotransferase 1)
- DNM1L (dynamin 1L)
- HGD (homogentisate 1,2-dioxygenase)
- YME1L1 (YME1 like 1 ATPase)
- HACL2 (2-hydroxyacyl-CoA lyase 2)

Down-regulated or lower (31):
- ATP2B2 (ATPase plasma membrane Ca2+ transporting 2)
- PTMA (prothymosin alpha)
- ABHD2 (abhydrolase domain containing 2, acylglycerol lipase)
- HNRNPDL (heterogeneous nuclear ribonucleoprotein D like)
- HEMK1 (HemK methyltransferase 1, mitochondrial release factors N(5)-glutamine)
- NFKBIA (NFKB inhibitor alpha)
- ATRX (ATRX chromatin remodeler)
- CASP6 (caspase 6)
- ASGR1 (asialoglycoprotein receptor 1)
- ASXL2 (ASXL transcriptional regulator 2)
- NOSIP (nitric oxide synthase interacting protein)
- TBPL1 (TATA-box binding protein like 1)
- PDE4DIP (phosphodiesterase 4D interacting protein)
- NET1 (neuroepithelial cell transforming 1)
- ASF1A (anti-silencing function 1A histone chaperone)
- FKBP4 (FKBP prolyl isomerase 4)
- RFC5 (replication factor C subunit 5)
- LINC01565 (long independently transcribed non-coding RNA 1565)
- CAPZA2 (capping actin protein of muscle Z-line subunit alpha 2)
- ATG9A (autophagy related 9A)
- DIPK2B (divergent protein kinase domain 2B)
- TCF12 (transcription factor 12)
- ASIC2 (acid sensing ion channel subunit 2)
- CDC40 (cell division cycle 40)
- ALDOA (aldolase, fructose-bisphosphate A)
- CCN2 (cellular communication network factor 2)
- ADRB3 (adrenoceptor beta 3)
- TUBB6 (tubulin beta 6 class V)
- B3GNT1
- LPGAT1 (lysophosphatidylglycerol acyltransferase 1)
- PPIL2 (peptidylprolyl isomerase like 2)

Set: CPC019 MCF7 6H-BRD-K84450674-10.0
